AE-52-NW93_10uM
Homo sapiens, Harmonizome dataset NIBR DRUG-seq U2OS MoA Box Gene Expression Profiles

Dose=10uM, Lly-507, SMYD2 / KMT3C;SMYD2 gene inhibitor targeting SMYD2 (Novartis, 91623361)

Link: https://pubchem.ncbi.nlm.nih.gov/compound/91623361
Set type: drug perturbation
Association: gene-drug perturbation associations by differential expression of gene following drug perturbation
Measurement: gene expression by RNA-seq

Increased expression (536):
CTSB, HTN1, HTN3, SQSTM1, TIMP1, MT2A, ITM2C, FTH1, NPC2, CD63, CHI3L1, ATP6V0B, NNMT, CEBPB, VGF, GDF15, UPP1, VAT1, NOP53, TM4SF1, RACK1, SMIM29, YIF1A, GRN, FTL,
PHC2, DCDC2C, NR4A2, NUPR1, GLRX, RPL19, SFTPA2, AVPI1, ITGB5, ATF4, RNF145, SAT2, NDRG1, BEST1, SEC61A1, SLC3A2, HMGA1, SLC2A3, LAMA1, MMP1, IER3, LRP10, HRNR, ABTB1, EEF1D,
RNASEK, SPNS1, P4HB, UBALD2, PPIB, SLC20A1, ARL4C, TRIB3, HDAC5, MPG, A2M, KIFC3, YIPF3, ARPC1B, CTSD, UBC, PLIN2, SPINK1, GNPDA1, GRINA, EEF1AKMT4, DNMBP, SLC6A8, CDK2AP2, RGL2,
WDR45, EGFL7, BEX2, HEXA, ETV4, ZNF581, GALE, ATP6V0D2, RPL13A, VEGFB, LAMA4, SLC25A6, SCG5, SMAGP, SCAMP3, COPE, ERCC1, MAF1, CSTB, FBXO32, SERP1, ITGA2, SLC27A1, CTSA, GSTO1,
RNASEH2A, TMED3, CHPF, RPS2, COPRS, MFSD2B, RPL37, RPL3, SP140, STX3, HPCAL1, RPL23, SAA4, DDIT3, KISS1, OAF, GABARAP, ITGA3, ERGIC3, SMPD1, MMP3, IL18, AHNAK2, AUP1, NPDC1,
CST3, TBC1D10C, HMOX1, S100A6, M6PR, SNRPD2, MMP9, EIF1, TOM1, RPL28, LINC02762, ZNF114, TRIML2, UBXN1, BLVRB, RPL4, CARD19, CIB1, RGS4, SLC25A37, DMKN, ABHD14A-ACY1, CD59, NEDD4L, ZCCHC24,
YPEL3, TMEM208, ATP1A4, HS1BP3, SPHK1, RABAC1, PPP1R15A, PPP1R18, LTBR, TPST1, STX5, SPSB3, C8orf33, MAX, SEC61G, AADAC, CYSTM1, RPS18, FXYD5, MGAT4B, LAMTOR1, BAG6, RPS15, IFI30, SERINC3,
RPL15, EFNA1, ISG20, FAM167B, FOSL1, EIF4EBP1, LPCAT1, AMDHD2, RPS4X, VAC14, DRC4, DNTTIP1, NSMF, RPL8, TMEM147, CCL3, CAMK2N1, GPR137B, BTG1, GM2A, PDLIM4, CEBPD, ASAH1, MCTP1, AIG1,
MRPL13, NOP10, CXXC1, HM13, UBXN6, GPR108, MT1H, ATP6V1F, ALKBH7, RHOF, AKR1A1, SDC4, RPL7A, HBP1, SLC52A2, SIRT2, ABHD14B, TMC8, CLCN7, TMEM219, IER2, MAFF, MAFG, RPL32, RPL35,
SIRT6, WIPI2, CNPY2, CD44, AGTRAP, TMEM255B, TMBIM6, PPFIBP1, TPT1, CLTA, MTMR14, LY96, SOD2, SSR4, TNFRSF1A, DRAXIN, RXRB, RAB7A, MORF4L2, SURF4, CSNK2B, MAGEH1, MAGED2, RPLP2, LY6E,
RPS27, IMP4, CLEC11A, WBP2, IFNGR2, DHRS3, RPS19BP1, SSR3, GABARAPL1, GPRC5C, SLC43A1, PLEKHF1, RFNG, DOK5, CACNA2D4, KHDRBS3, MBOAT7, CASP4, EIF3D, SH3GL1, FAM177B, CREB3L4, EIF3K, WDR13, IL24,
ERP29, POLD4, KDELR2, ROBO4, C19orf81, MFGE8, FMNL1, SERPINA1, SURF1, MRNIP, DUSP5, DERL1, SFXN3, COL13A1, C12orf57, MOGAT1, RELB, RPL18A, GREB1, UBA52, VGLL4, CHKA, CREBRF, SLC66A1, MAPKAPK3,
HAVCR2, TRIM27, MOGS, ALG3, PLOD3, ABCB9, RPS5, HSD17B14, ACD, ICAM3, TMEM214, RPL31, IRAK1, MCRIP1, ZNF524, PRICKLE1, RBCK1, EGLN2, BLOC1S1, COPA, TMEM101, SLC1A5, RPL10A, IFT27, DNASE2,
BBC3, IL4I1, HLA-E, LTBP3, NR4A1, NME1-NME2, BCAS3, SERF2, MT1E, ZNHIT1, PIP4P1, WNT7A, SSR2, LYPLA2, OSBP2, FKBP2, SHC1, OPTN, MRC2, TPRG1L, NR4A3, CMTM7, MXD4, SPRR2D, CUTA,
FOSB, EIF3L, LY6G5C, MAD1L1, CORO2B, SPRY2, ENKD1, UCN, CNPY3, TOLLIP, COX6B1, NPAS2, LGALS3, MT1X, CXCL8, RHPN1, MNT, IGFBP7, SOX8, TRIB1, RPS11, PLPP2, KLHL24, RPL29, PES1,
CST7, SMDT1, ZSWIM8, GIGYF1, CCNB1IP1, SYNJ2, BCL2L1, DPP7, LAMB1, RETREG2, PLEKHM1, ARHGEF1, PLK3, HERPUD1, PLCD3, RPS7, FOXO1, BCAP31, EMP1, DACT3, STARD3, CATSPER1, NR1D1, PI4K2A, EMILIN2,
APH1A, SLC38A2, TNIP1, SLC25A39, TRPV2, RALGDS, TRIM47, NANOS3, G0S2, RRAGC, PTP4A3, HGS, MON1A, TSC22D4, HRK, DUSP2, ZYX, RNF181, SUPT5H, TSSC4, ARF1, RPL5, CLEC1B, BCL3, MYDGF,
CD22, MIMS2, ZER1, TMEM86A, TLE5, CTDNEP1, CERS4, OCIAD2, FOS, ANTXR2, MPST, CLN6, GRAMD1B, YIPF5, SBNO2, ENO2, LEMD1, MGLL, CSNK1E, TPRA1, EGR4, SLC39A13, AP5Z1, PDP2, HTRA1,
COQ8A, LSR, FAAP20, ETNK2, NFKBIE, FAU, RPS9, WDR81, IFITM3, NID1, ZDHHC1, SYVN1, RPL37A, TFPT, UAP1L1, KLF16, RCN3, HIVEP2, EIF3F, GNPTG, RPS6, SLC67A1, PLEKHM2, GMPPA, MARK4,
BCL6, ADGRE5, ITPA, ASPNAT, UROD, PCDHGA1, RNPEPL1, MVP, TMUB1, GIT1, BHLHE40, MMP10, KCNH8, MAP2K2, ESM1, COX7A2L, ABCG1, TRMT112, EIF3G, RNASE4, LPIN2, TNFRSF14, RHOC, ATP5MC2, PGLS,
ETV5, NAPSA, RPL18, GAA, LETM2, LAPTM5, ID3, ATG13, YIPF2, FAM50A, PCSK1N, SH2D5, ORAI3, OLAH, PLD3, NAT9, TMEM198, GPX4, CDKN1C, PIGQ, WDR54, IL6, NKX3-2, SNX9, LEMD2,
SMOC1, EVA1C, MAF, ANKRD10, MIF4GD, CSAG3, TEX264, SLC35C1, RNMT, RAPGEF3, PLEC

Decreased expression (398):
CLPTM1L KRT80 TPM1 PDLIM1 JPT1 EDN2 TUBB4B TUBB CPA4 ACTG1 DHRS2 TUBA1B RRM2 AP1M2 S100A10 TUFT1 PLEKHG3 KRT17 KRT81 PFDN1 TUBA3C CENPM PCLO TAGLN TUBG1
CDKN3 CDCA3 FSTL1 TUBB2B STMN1 MYL6 ANXA2 BIRC5 REXO2 MYEOV CXCL14 GADD45B CAVIN1 ZNF404 MCM3 NF2 HSPB1 KRTAP2-3 MELK ACKR3 CALM2 COTL1 COL1A1 DYNLL1 HNRNPAB
CSE1L PCLAF CRABP2 DTYMK SNAPC1 CNN1 POTEF BMP4 THY1 NPPB CDC6 YWHAQ ITGAE TACC3 STRA6 HSPA1A GSTM4 TNNT2 TK1 PRDX1 GINS2 AKIP1 ID1 FOXS1 TMSB4X
CNN3 CCT7 KCNJ3 ATOX1 MCM4 MAB21L4 SUMO2 LAYN SRSF2 RHOB RBM3 SYNPO PLK2 DNAJA1 SH3D19 TIMM8B CCNE1 PARP2 HNRNPD HAPLN1 MRPL14 CYCS CDC42EP3 SIVA1 SPARC
ANP32B XRCC6 UCP2 KRT75 ZWINT MCAM SRSF7 CRYAB LMCD1 TCP11L1 TMEM37 TGM1 DNMT1 CDC45 TUBA1C MYBL2 CDCA8 APLP1 CYB5A POLA2 ORC6 CCDC85C ANXA8L1 TUBB2A FRMD6
TRIM58 CLU RRP36 APOLD1 CALD1 C1QTNF2 MAP1B ESCO2 MAGED1 CTPS1 ERG28 WNT11 FDFT1 ZXDB CCDC80 HRCT1 SNX5 SPTAN1 ARL4D KIF5B MRM2 TGFB2 DNAJC9 EZR TPI1
COL16A1 CCNB1 FEN1 AURKA NDUFAF8 DYNLL2 MOB3B RUVBL1 SKA2 HACD3 SDC2 MISP HBEGF TFDP1 ERBIN TUBA1A MCM5 CREB3L1 LAMA5 GLO1 FGF1 ANXA10 CENPO GLS2 TUBB6
TYMS CFAP58 RANBP1 SNRPG MRPL33 DENR UBE2C FOXO6 MTHFD2 MXD3 PBK HSP90AB1 SRSF3 RBM14-RBM4 MRPL57 NREP RAB15 GPATCH4 DEF8 POLR3K KPNB1 MMP24 NUDT15 EIF4G2 FJX1
UQCR10 IER5 MYH9 MAPK1IP1L MRPS7 EIF2B3 DIPK1B RAB11FIP1 TOP2A PIF1 TENT5B LMNB2 C1orf198 ANO2 SERPINE1 RHOA C5orf46 XRCC5 BABAM2 NUP62 PALLD TUBA4A KNSTRN TRIP13 HMGB2
MCM6 CDC20 AMPH TAGLN2 XPO1 E2F1 PLCE1 C12orf75 CBX2 FSTL3 PHLDB2 P4HA2 PPP3CA UBE2T EPB41L3 NOP56 SFPQ DCTPP1 BUB1B HYLS1 RNASEH2C RHOBTB3 ARSI ANAPC15 USP39
CS LRR1 SOAT2 PDLIM2 GP6 EIF4A3 ANKRD2 RIPOR2 ARHGAP11A DNAJC5 GPRC5A DCHS2 PSME3 NAA38 MCM10 NEURL1B SLC25A21 CDK6 JPT2 TMSB15B TRA2B MICOS10 ZBED11 LFNG EXO5
ZNF185 SERBP1 TMPO PPP1CC PAICS HOXB3 HNRNPA2B1 PRC1 PPIL1 HDGFL2 MCM7 URGCP-MRPS24 ANP32E NMT2 AKR1B1 NUDT16L1 CGB8 YWHAH WNT5A NES CAV1 KPNA2 NFIB DPYSL3 DAGLB
CRYBG2 TIMM23 GLI2 COPS6 PDLIM7 TMEM98 DNAJC1 TGFBI CENPW BCCIP ILF2 PSMB5 PVR MINDY4 RAD51C PDXK RAB30 FOLR2 AJUBA MTHFD1 KIF4A ROGDI UGP2 RAB7B CENPF
FKBP4 FAM111B MARCKSL1 VRK2 PSRC1 CALM1 SMURF2 CLIC3 ARL6IP1 CA12 WFS1 SPAG5 VDAC3 POLE4 PFN2 DYNLT1 HAUS8 PDZD2 HSP90AA1 CCNA2 EXOSC2 MYL9 TROAP OTULIN SPATA33
SNRNP25 FTSJ3 FBXO5 CENPN CMSS1 POLR2D OIP5 MAP3K20 HMGCS1 SELENOW MBOAT2 SGCB FHL2 RHNO1 SMC4 SDC1 TNS1 BUB3 GLP2R CENPU PSMC3IP ALOX5 ACTR2 JMJD7-PLA2G4B RAN
ATP5MC1 CCT4 POLR1A PKMYT1 CLDN4 S100A2 BAG2 ATP5PF SRPK1 VPS72 NUCKS1 GNB1 CDCA2 DLC1 POLR2E RAP2B APOBEC3B CCDC34 EEF1A2 CENPX CDC25A RHOU IPO5
